Organism: Homo sapiens
Source: Harmonizome dataset LINCS L1000 CMAP Signatures of Differentially Expressed Genes for Small Molecules
Set type: small molecule perturbation
Association: gene-small molecule associations by differential expression of gene following small molecule perturbation
Measurement: gene expression by L1000 assay

Increased expression (31):
- ASPM (assembly factor for spindle microtubules)
- AURKA (aurora kinase A)
- BIRC5 (baculoviral IAP repeat containing 5)
- CCNA2 (cyclin A2)
- CCNF (cyclin F)
- CDC25B (cell division cycle 25B)
- CDCA8 (cell division cycle associated 8)
- CDKN1B (cyclin dependent kinase inhibitor 1B)
- CDKN2C (cyclin dependent kinase inhibitor 2C)
- CENPA (centromere protein A)
- DLGAP5 (DLG associated protein 5)
- FGB (fibrinogen beta chain)
- FGG (fibrinogen gamma chain)
- HMG20B (high mobility group 20B)
- HMMR (hyaluronan mediated motility receptor)
- HOXC6 (homeobox C6)
- HSD17B11 (hydroxysteroid 17-beta dehydrogenase 11)
- KIF14 (kinesin family member 14)
- KIF20A (kinesin family member 20A)
- KIF2C (kinesin family member 2C)
- MKI67 (marker of proliferation Ki-67)
- NCAPG (non-SMC condensin I complex subunit G)
- NDC80 (NDC80 kinetochore complex component)
- OLFM1 (olfactomedin 1)
- PAPSS2 (3'-phosphoadenosine 5'-phosphosulfate synthase 2)
- PBK (PDZ binding kinase)
- RHOBTB3 (Rho related BTB domain containing 3)
- SPAG5 (sperm associated antigen 5)
- TIMP3 (TIMP metallopeptidase inhibitor 3)
- TOP2A (DNA topoisomerase II alpha)
- TTK (TTK protein kinase)

Decreased expression (10):
- TFPI2 (tissue factor pathway inhibitor 2)
- ZFP36L2 (ZFP36 like 2 zinc finger CCCH-type)
- PLAAT4 (phospholipase A and acyltransferase 4)
- FHL1 (four and a half LIM domains 1)
- GALNT3 (polypeptide N-acetylgalactosaminyltransferase 3)
- JAG1 (jagged canonical Notch ligand 1)
- ALDH1A1 (aldehyde dehydrogenase 1 family member A1)
- PRNP (prion protein (Kanno blood group))
- S100A8 (S100 calcium binding protein A8)
- CLDN18 (claudin 18)

Set: BRD-K22546959_N-(4-(4-chloro-6-(3-methyl-1H-pyrazol-5-ylamino)pyrimidin-2-ylthio)phenyl)cyclopropanecarboxamide CT-07_VCAP_24.0_h_10.0_um
